Organism: Mus musculus
Source: Enrichr library Gene Perturbations from GEO
Set type: genes differentially expressed after knockdown, knockout, mutation or overexpression of the named gene
Resource: http://www.ncbi.nlm.nih.gov/geo/

Up-regulated or higher (348):
1700097N02Rik, 2010204K13Rik, 2310010J17Rik, 2310031A07Rik, 3110040N11Rik, Abcb1a, Abcb8, Abhd4, Actg2, Adam9, Adat2, Adgre1, Agfg1, Aicda, Prg3, Amy1, Anxa3, Aopep, Apba2, Apobec1, Ar, Arhgef16, Arl6, Arrdc4, Art3,
Asah1, Asns, AU021092, Aurkb, Baiap3, Batf2, BC021614, Bcap29, Bcl2l15, Bhlhe40, Birc5, C79452, Ca12, Capn3, Casp3, Casp4, Ccdc88a, Ccl1, Ccl17, Ccl6, Ccna2, Ccnb2, Ccr6, Cd209e, Cd22,
Cd300a, Cd5l, Cd74, Cd86, Cd9, Cdc6, Cdca5, Cdh9, Cdk1, Cdk5r1, Cdkl2, Cdkn2b, Cdkn2c, Cemip2, Cenph, Cenpk, Cep15, Ces2c, Cfap68, Chil3, Chn2, Cirbp, Ckap2, Cks1b, Cks2,
Clec7a, Cma1, Cndp2, Cpq, Crabp2, Crmp1, Crybg3, Cst7, Ctse, Cxcl10, Cxcr5, Cyp27a1, Cyp2s1, Cyp3a13, Cysltr2, D430019H16Rik, Dcxr, Ddc, Ddit4, Dennd2d, Dnase1l1, Dpp4, Drc1, Dtx1, Dusp1,
Dusp14, Dusp2, Dusp6, Dzip1, E2f8, Ear1, Ear12, Ear3, Ebi3, Ehhadh, Emp1, Endod1, Epas1, Epx, Esd, Exo1, Ezh2, Fabp5, Fam216a, Fam241b, Fam81a, Fbn2, Fcer1g, Fgf10, Flywch2,
Fosb, G6pc3, Gabrr2, Galk1, Gas2, Gata3, Gcnt1, Gcsh, Glrx, Gm14419, Gm1976, Gm3579, GM3601, Gng10, Golim4, Gpld1, Gpm6b, Gstt2, Gzma, Gzmb, H2-Aa, H2-Ab1, H2-DMa, H2-DMb1, H2-Eb1,
H2-Oa, Hddc2, Hfe, Hyi, Icos, Ifitm2, Ifitm6, Ifna5, Ift57, Igfbp4, Ikbip, Il17a, Il18, Il1r1, Il1r2, Il1rl1, Il2, Il22, Il6, Immp2l, Itga7, Jdp2, Kcnk5, Kif20a, Klhdc2,
Klhl5, Larp1b, Lce1a2, Lgals1, Lgals3, Lgalsl, Lilrb4a, Lmnb1, Lratd1, Lst1, Lta, Lyl1, Lyz1, Lyz2, Maged1, Marcksl1, Matn2, Med14, Med16, Mfsd11, Mgarp, Mgl2, Mki67, Morc1, Pfn2,
Mthfd2, Myb, Myl7, Myo5a, Nab1, Naga, Naip2, Naip6, Ncapd2, Ncapg, Ncapg2, Ncf1, Nefh, Ngp, Niban2, Nmb, Nmnat3, Ear2, Nucb2, Nudt2, Nuf2, Panx1, Paqr7, Pawr, Pax7,
Pclaf, Pheta2, Pitx3, Pkdcc, Pla2g7, Plac8, Plagl1, Plbd1, Plekho1, Plod2, Pls3, Plscr1, Pmaip1, Poglut2, Pole2, Pon3, Ppic, Prc1, Prdm5, Prdx4, Prg2, Prickle1, Prss12, Prss16, Cap1,
Prxl2b, Pttg1, Tns1, Pygl, Racgap1, Rasal1, Rbm3, Reck, Retnla, Rexo2, Rilpl2, Rnf19b, Rnf32, Rnf43, Rora, Rpap3, Rpgr, Rpl31-ps1, Rrm2, Rsph3b, Rtn2, Ryr3, S100a11, S100a4, S100a6,
S100a8, S100a9, Scg5, Sdcbp2, Septin10, Serpina3g, Serpinb6a, Serpinc1, Sf3a1, Sh3gl3, She, Skap2, Slamf6, Slc12a2, Slc12a8, Slc14a1, Slc15a3, Slc25a24, Slc25a35, Slc25a4, Slc2a9, Slc5a2, Slc5a9, Slc9b2, Smim48,
Smpdl3b, Smyd2, Acat2, Socs2, Sord, Spo11, Sprr1a, Sqle, Stard8, Susd2, Susd4, Syce2, Tbcd, Tcf19, Tfrc, Tgfbi, Tgm2, Tipin, Tjp2, Tjp3, Tm4sf5, Tmem126a, Tmem205, Tnfaip3, Tnfrsf17,
Tnfrsf4, Tnfsf11, Tnfsf13b, Tnfsf14, Tnfsf8, Top2a, Trat1, Trdmt1, Trgv1, Trp53i13, Tspan3, Ttn, Tyrobp, Ube2c, Ube2e2, Uqcr10, Vim, Vti1a, Wnt10a, Rad51, Zcchc18, Zdhhc2, Zfhx3

Down-regulated or lower (252):
Evi5 Fhit H2bc4 Gsta4 Tdrp Serinc3 Ifi44 St3gal6 F630007L15Rik G0s2 Krtap13 Trim59 Itih5 Stip1 Prodh Gprasp1 M1ap Atp1b1 Rbbp6 Lmo4 Emid1 Bltp1 Dapk1 Sh3bgrl2 Eya4
Mlh3 Cxcr6 Gt(ROSA)26Sor Hspa1b Sptssa Phlpp1 Pex26 Ifng Slc16a6 Spag1 Rgs16 Prxl2c Clec2d Txk C80068 Mllt3 Bach2 Tent5c Ahsa1 Klrb1c Ets2 Gnat2 Mapk12 Agrp Vmn1r25
Hbb-b1 Tnfsf10 Slc3a1 Epcam Tirap Ift80 Csrp2 Rpl39l Dnajc12 Spp1 C78339 Nrip1 Dnai4 Mcm9 Oas2 Mga Wnt2 Crtac1 Ptcra Tlr7 Il17rb Apol9b Igkv6-23 Gadd45a Itm2a
Rasal3 Ccdc71l Stfa3 Cd7 Acrbp Srpk1 Dnajb1 Ccdc175 Slc7a10 Ly6c1 Sh2d1a Zfp689 Epb41 Ms4a6c Smc4 Oasl1 H4c2 Pcdha10 Sell Tle4 Egr1 Ctbp2 Rhobtb2 Klf3 Id3
Ms4a4d Rad52 Igkv15-103 Ugcg AIM1 Jchain Usp18 Alcam Tm6sf1 Satb1 Spns1 Kctd12 Nrp1 Areg Lsm2 Ctla2b Nav2 Chdh Pip5k1b AI504432 Rsad2 Etfbkmt Wnt3 Tktl1 Cnga1
Hspa1a H2-T24 Arhgef18 Zbtb16 Nr2c1 Zfp937 Kcnj8 Tle1 Sesn1 Smox Gpd2 Zfp189 Prkd3 Trio Rbl2 Myl1 Qpct Rgl3 Irgm2 Hba-a2 Itk Arhgap20 Slc35d1 Gpr65 Slc22a23
Selp Acss2 Il7r Mela Gramd2b 2810002D19Rik Ctsl Xlr3b Igkv8-30 Lactb Plxnd1 Samsn1 Rab20 Psapl1 Ccdc117 Samhd1 Rab6b Tasp1 Ifnz Chordc1 Klrg1 Gfi1 Mtmr9 Fli1 Slc4a3
Nr3c1 Klrd1 1810009J06Rik Tcn2 H2ac25 Gem Gucy1a1 Pbx2 Mmp9 Sfi1 Rcbtb2 Dmxl1 Gsap AI596198 Klhl24 Ifi209 Znrf1 Slc24a3 Kcna3 Sytl2 Grk1 Coq4 9430015G10Rik Ifit1 Tstd1
Kdm7a Dusp16 Lum Adcy6 Mylip Resf1 Ggcx Mx1 Smtnl1 Sox4 Ifi202b Phtf2 Zfy2 D530037H12Rik Gm15085 Art2b Tacc2 Ttc28 Ahsa2 Dnaja1 Sdc4 Cldn10 Tnxb Usp24 Tbx21
Chrnd Ifit3 Tbc1d8b Ccdc25 Washc4 Abcb11 Klrk1 Ccr9 Gm16489 Cnn3 Gpc1 Ighg2b Ly6a Slc6a20a Hsph1 Vps37b Pja1 Letmd1 Nherf4 Tnnt2 Klhl42 Apobr Ctla2a Nedd4 Penk
H3c15 Serpine2

Gene list: Gata3 KO mouse GSE39864 sample 1162
Study: GSE39864
